# Indacaterol (maleate)_NCI-H460

Organism: Homo sapiens
Source: Harmonizome dataset Tahoe Therapeutics Tahoe 100M Perturbation Atlas
Set type: drug perturbation
Association: gene-drug perturbation associations by differential expression of gene following drug perturbation
Measurement: gene expression by RNA-seq

Indacaterol (maleate) perturbation in NCI-H460 cell line (Tahoe Therapeutics)

Increased expression (100):
GBE1 MCL1 OGA ESYT2 PTPN12 ERRFI1 KMT2E CD109 FAM13A SLC2A3 ZNF292 UBA6 TBC1D8 RASSF8 RNF145 CHD1L KDM6A EPB41L3 MSN FNDC3B RTN4 SUCO NBAS HIVEP2 COPA
KMT2C HELZ NUP58 SDK1 NGLY1 ELL2 AGFG1 FNIP1 PPFIBP1 CRIM1 USP34 BIRC6 ATP13A3 BTAF1 NFAT5 ZMYM2 CD46 PICALM ITPRID2 SP3 FMNL2 ADAM9 MGAT5 CNOT2 CUL3
PDGFA DTNA TPD52 CEP170 LIMCH1 RAI1 AVL9 RBPJ VMP1 INSIG2 FAM219A USP9X SAMD4A TFG PTEN ZFC3H1 MTR GOLGA4 CNOT8 FHIP1A STC2 EIF4B HIF1A TPM3 TRA2A
FLNB DPY19L1 PDK3 PPFIA4 USP37 UTY ANO6 SREBF2 TAF15 ANXA5 DSCAM PCBP2 DHX15 PIAS2 ITGB1 GSK3B NDUFV2 MXI1 SNX13 SEC23A ADAM17 TFPI YEATS2 SETD5 EFNA5

Decreased expression (100):
GAPDH, CD55, HSPA5, PDE4D, HSP90B1, FN1, PDE10A, TMSB10, TPT1, CDH11, PTMA, CYP1B1, RPLP1, VIM, FTL, PSD3, SPOCK1, COL5A2, SMYD3, RPS24, TFPI2, RPS6, RPLP0, PLCB1, RPS8,
SLC7A11, TM4SF1, EIF1, RPL12, NALF1, TXNRD1, RPL26, RPL35A, GDA, NAMPT, RPL19, ACTG1, RPL23, PDE3A, CDH13, HSPD1, RPL31, RPS19, GNAS, PLEKHA5, RPL37A, S100A6, RPL11, HSP90AA1, S100A10,
MAML3, RPL34, NCOA7, RACK1, NAP1L1, LOC112694756, RPS4X, PRKN, RPS23, ZC3HAV1, RPS27A, NUCKS1, P3H2, PITPNC1, LDHA, RPS16, DPP10, CANX, ANTXR1, ABL2, HLA-B, BZW1, RPL36A, TBXT, EIF4A1,
RPL13A, RPLP2, RPL9, RPS25, RPL38, COL4A5, KYNU, RPL7A, RPS21, VDAC1, RPS14, RPS29, RPL36, RPL35, PALLD, RPS12, RPL37, RPS13, RPS27, RPL32, PBX1, UBC, RPS3, BASP1, RPS28
